# ADAT2

Organism: Homo sapiens
Source: Harmonizome dataset CM4AI KOLF21J CRISPRi Gene Perturbation Atlas
Set type: gene perturbation
Association: gene-gene perturbation associations by differential expression of gene A following perturbation of gene B
Measurement: gene expression by RNA-seq

adenosine deaminase, tRNA-specific 2.  (NCBI Entrez Gene Database, 134637)

Increased expression (264):
PROKR2, OR10A2, VSTM2L, PAX3, NPSR1, SIGLEC9, ASB12, BAAT, LCN15, PARP10, FAM229A, C16orf86, IL5RA, MYBPC1, NOD2, BNIPL, MS4A4E, LRRC8E, SLC26A7, SLC26A3, ALOX15, NXPH4, BTLA, ATXN7L2, DGAT2L6,
SSTR1, ATP8B4, COPZ2, LRRIQ1, PLA2G10, EMCN, FGF4, PCDHGA12, WAS, PRSS27, PFKFB1, HOXB3, ISLR2, KIF12, LPA, ATAD3C, ZNF804A, GAD1, NPIPA8, LGALS9, SULT6B1, DENND6B, ATP1A4, CYP27B1, STK31,
MYL7, ITIH4, PRDM1, SLC22A4, POPDC2, MAP3K7CL, CIMAP2, OTOF, AVPR1A, GPR35, MUSTN1, TMPRSS6, NEURL1, KHDC1L, LEKR1, OSTN, ZAR1L, RBM44, NAA80, CRYZL2P-SEC16B, MYL11, TMSB15C, SMIM47, TBC1D3I, SAXO4,
CIMAP1B, C10orf143, CTXND1, H3-7, H2AC7, CALHM6, NSG2, RGS22, NR0B1, GJD3, SCN10A, FAM78A, TSGA10IP, TEX101, CCDC17, GDA, PCDHA8, SCRG1, NCAN, ZNF597, COL20A1, SLC22A25, CYP3A7, DNASE2B, SPDYE17,
CCDC121, SLC12A5, MYOT, FAM186B, KCNT1, C1QL3, SLC45A2, TFEB, OVOL3, FLT3LG, HTR6, ZNF396, ACSS1, S100Z, INSL3, WFDC1, NOTCH4, CAPSL, CD53, TREH, GABRR3, CYP2C18, AQP4, KCNS1, TSPAN10,
HSF5, ESAM, DCAF12L1, TBC1D10C, LRRN4, OR56A4, GP2, C2CD4B, PCDHGA1, MORN5, LYZ, GPR68, GPR61, ADGRD1, SCN1B, SLC22A31, TMPPE, EPHA5, SLC17A8, CRYBA1, LDLRAD2, CCDC184, MUC17, KLK14, PCDHA11,
ZFP92, PTH2R, SAMD5, LY6G6D, PATL2, SLC36A2, AGBL4, OR2H2, GOLGA8M, POU3F2, SP100, KCNH4, TRAM1L1, FADS6, CYP2C19, RNF222, FBXO40, LAMP5, FGF17, VMO1, ABCA12, INPP5E, KCNJ13, TMEM81, HSPB9,
TMEM88, SYT5, ZNF366, SIDT1, TCN1, LRRC26, ADRA2A, MZB1, MICALL2, CLCN2, ZNF630, HTR2B, PARP8, C12orf56, APBB2, RAB11FIP2, BTN1A1, ABHD14B, INO80B, PABPC5, IMMP2L, SPRY1, FBXO17, NCBP2, GNL3L,
STC2, NBPF14, APCDD1L, SURF1, HSPB8, ANXA7, FBXO32, INPP5K, MAGEH1, HEYL, CFAP44, PDGFB, SOWAHD, CAP2, TESK1, GUF1, MANEA, SLC7A5, DOC2B, NMRK2, PRRC2A, CYBA, ZDHHC2, PSAT1, KDM7A,
PFN1, RPS9, CPD, ARID3A, BACH1, LYPLAL1, BCL11B, FGF1, FAM163B, LAMB2, SCLY, SRSF12, PCDH7, KCNH7, PINK1, SLC35F1, ESRRG, SEC61A2, FAAP20, THSD4, SDAD1, FAM120B, EIF2A, CHMP1B, DOLPP1,
UBFD1, TRIM65, SELENOT, RARRES2, JUND, WAC, SHROOM3, SLC68A1, ZNF473, WNT5B, FER, STX6, ERMARD, H1-4

Decreased expression (118):
GCC1, HLA-DMA, CACNA2D4, LCP1, CLPSL2, DAND5, ITLN2, FZD9, ISM2, CPM, C14orf93, SERTAD4, KCNK17, TXLNB, PRCD, ATP8B3, HCRTR1, PPARGC1A, RAI2, SLC26A8, ZNF34, BLOC1S3, FXYD2, CD36, SLC5A4,
IQSEC3, POLR2J2, ART4, LDLRAD3, MOK, C1QTNF7, KIFAP3, TOM1L2, HSPA12B, UBXN11, PYGO1, RIPOR1, MUC12, METTL27, ZNF547, DENND2D, SLC6A12, LMNTD1, APBB3, ACP5, MYCL, TRIM45, AMD1, LDLRAP1, SGO2,
NOB1, ARHGAP29, ZNF263, ARMCX5, RAB26, PPIG, RAB4A, UTP20, NFATC1, IL10RB, HCFC2, SORBS3, SLC17A9, PNPO, ZNF408, MAP6D1, TRO, CYP2R1, TMEM59L, CD163L1, ZFP82, SLC4A11, DOC2A, ILDR1, FBXW5,
SF3B2, NCOA6, PPARGC1B, QTRT1, LLPH, BNIP1, UBE2K, MDFIC, GARIN5A, SNAP25, QPCT, PTDSS1, MED9, NUDT10, NCOA3, TTF2, SH3BP5, SURF4, DTL, AASS, RPS25, CEP152, SLC6A8, NPRL2, MKI67,
RCOR2, NOSTRIN, NMU, SCYL3, FAM171B, EXOSC4, EIF1AX, KLHL27, KCNG3, CAMKK2, IP6K1, MSANTD7, ALG1, FCGRT, MAN1A1, NSUN6, SPART, MRPL4
